Gene set: 4T07 4T07-Ctl Six2 4T07-Six2 GSE123489 1
Species: Mus musculus
Database: Enrichr library RNAseq Automatic GEO Signatures Mouse
Study: GSE123489
Set type: genes differentially expressed between conditions of a GEO RNA-seq study

Up-regulated or higher (250):
Hunk, Prex1, Arpc2, Iars2, Il33, Comtd1, Vdac3-ps1, Mrpl30, Pcdhga12, Rab3gap2, H3f3a, Uggt1, Fh1, Nptx2, BC055324, Strip1, Zcchc2, Hhip, 2810025M15Rik, Atxn7l2, Shfl, Nt5dc2, Oas1a, Soat1, Msto1,
Abcc12, Nav3, Lipg, Slc28a2b, Fam110c, Thap4, Smim3, Csn3, Phex, Arhgdib, Tceal8, Fam168b, Arhgap30, Mgarp, Rab6b, Angel2, Pms1, Kcnk2, Msi1, Trp53i11, Plcl1, Slc5a3, Ntng2, Cdh19, Suco,
Sav1, Gata2, Ino80d, Mmp1a, Sema4c, Pxdn, Mapda, Gm7871, Dtl, Acsl1, Stat1, Tor1aip1, Psmb8, Max, Ptpn4, Grik2, Acat1, Was, Pbk, Dtymk, Rgs3, Ampd2, Nuf2, Ncoa2, Pcdh18,
Spry4, Zfhx2, Abl2, Plet1, Nos1, Usp37, Krt76, Kyat3, Isg15, Cd300lb, Msrb2, Uhmk1, Ints7, Vrk1, Lyplal1, Rbm15, Hax1, Cox5b, H2-Q7, Xrcc5, Nucks1, Tmem37, Cmtm5, 2610524H06Rik, Ndufb5,
Timm17a, Rab27a, Prcc, Apobec3, Aim2, Akt1, Dbt, Sema6d, Arid5a, Inf2, Ppp1r7, Slc28a2, Cops5, Anxa5, Usp40, Evc, Zc3h11a, Gphn, Gm28374, Tmem179, Trp53bp2, Rev1, Six4, Sde2, Fbxo28,
BC049352, Erdr1x, Inpp5d, Adar, Ubtd1, Ube2q1, Abi2, Zfp11, Adamts14, Csrp2, Six1, Rnf149, Rhoj, Anp32e, Ccdc181, Ctdsp2-ps, Ptpn14, Mtx1, Dppa2, Atp6v1h, Nat8f4, Lcmt2, St3gal4, Agrn, Ksr2,
Sh2b3, Fer1l6, Card19, Sgsm1, Efs, Il12rb1, Ccnt2, Gm8815, Ercc5, Mmp3, E2f1, Ttc7b, Tap2, Syne1, Retreg2, Sall2, Mpzl1, Bsn, Ubxn4, Pear1, 1500011B03Rik, Elf3, Ubash3b, Rcbtb2, Tap1,
Zfp365, Mcm6, Gm6871, Gmip, Zfp451, Slc14a1, Nek2, Slc16a1, Prickle2, Tada1, Acsm2, Hspb1, Aspg, Lgalsl, Il6ra, Col5a3, Ndp, Slc18b1, Batf, Pde6d, Mid2, Six2, Slc22a15, Eya1, Snx27,
Ly9, Map1a, Btbd6, Vcpkmt, Cflar, Mga, Sdhc, Zbtb18, Cyp7b1, Tspan12, Styxl2, Uaca, Pfdn2, Tnfsf13b, Gpr35, Chrm3, Flrt3, Acadl, Lpgat1, Xylb, Tgfa, Ndst3, Arhgap22, Cers2, Ankrd23,
Siva1, Ap4s1, Mfsd12, Egln3, Pex19, Dnajc5b, Zic5, Bok, Ccdc38, Add2, Tomm40l, Calm1, Niban1, Cst6, Rab7b, Gm15280, Cdc42bpb, Asxl2, Arhgef40, Zbed6, Slc26a9, Cdc42se1, Zcchc4, Tmcc2, Prim2

Down-regulated or lower (250):
1700024B05Rik, 1700049E17Rik1, 3830403N18Rik, Ablim1, Acta2, Actg2, Adgra2, Adgrf4, Adgrg3, Adgrg6, Afp, AIM1, Akap12, Aldh3a1, Ankfy1, Anxa3, Apobr, Apol10b, Arhgap26, Arhgap8, Arhgef10, Arhgef18, Arl6ip4, Arvcf, Ass1,
C130073F10Rik, C1s1, C1s2, Cacna2d1, Cadps, Card10, Carhsp1, Cavin1, Cavin2, Ccl9, Ccn4, Cdcp1, Cdh1, Cfap43, Cgnl1, Cgref1, Cldn9, Clec2f, Clec5a, Clip4, Clstn3, Cnn2, Col12a1, Col7a1, Creb5,
Crim1, Crip2, Ctla2a, Cyp2c65, Dbn1, Denr, Dhcr24, Dlc1, Dlg1, Dll1, Dlx4, Dnaja4, Dtx4, Efna5, Emilin2, Emp2, Enpp2, Epha1, Ern1, Eva1c, Evpl, Ext1, F2rl1, Faah, Fabp5,
Fam167a, Fbln2, Fez2, Ffar3, Fgfbp1, Filip1l, G6pc3, Gadl1, Gbp4, Gjb4, Gm10058, Gm10096, Gm10147, Gm10439, GM10800, Gm12165, Gm14403, Gm14632, Gm14819, Gm15080, Gm1993, Gm2288, Gm45062, Gm6166, Gm7247,
Gm773, Gm7970, Gm7980, Gm7995, Gm9732, Gprin3, Gstk1, Gzme, H2-M10.1, Havcr2, Hcfc1r1, Heg1, Hid1, Hip1r, Hpse, Hs3st1, Hvcn1, Igf2, Igfbp7, Iglon5, Il4ra, Irf1, Isg20, Jund, Kctd12b,
Klf6, Klhl33, Klrg2, Krt19, Krt7, Krtcap3, Lad1, Lepr, Lfng, Lgals9, Lhpp, Lima1, Lpp, Lsp1, Lsr, Magea13, Magi1, Mapk13, Masp1, Mcam, Mcpt8, Mdfic, Mgam, Mphosph9, Msln,
Mtcl2, Mustn1, Myh9, Nacad, Nectin2, Nox4, Nrarp, Nrp1, Odaph, P2ry12, Padi1, Palld, Pate14, Pate9, Pcdh7, Pde4b, Perp, Phldb2, Pkp1, Pla2g5, Podnl1, Pon2, Ppfia3, Ppl, Prkg2,
Procr, Ptger4, Ptk7, Ptprf, Ptprk, Ptx3, Pmp22, Rab32, Rac3, Rai14, Rapgef5, Rassf7, Rerg, Rhox4a, Rilpl2, Rassf4, Ripply1, Rnf11, Rnf39, Rps6ka2, S1pr1, Sbno1, Sbsn, Scn5a, Sema4f,
Sema6a, Serpinb6b, Serpinb9b, Shank1, Shank2, Shroom3, Shtn1, Sik1, Slc25a48, Slc35f1, Slc39a4, Slc39a8, Slc4a4, Slco1a5, Snrpn, Sorbs2, Sparc, Spn, Sqor, Srgap3, St3gal6, St8sia1, Stk39, Ston1, Sult2b1,
Syt13, Syt7, Tbc1d2, Tbc1d30, Tgfbr2, Timp3, Tjp2, Tln2, Tmeff1, Tmem40, Tmsb4x, Tnf, Tprg1, Trim44, Trp63, Tspan11, Ttc9, Tubb2a, Tubb2b, U90926, Unc13b, Upk3bl, Wfdc2, Wnt7a, Zc4h2
